AD-79-UU60_1uM
Homo sapiens, Harmonizome dataset NIBR DRUG-seq U2OS MoA Box Gene Expression Profiles

Dose=1uM, Het0016, 20-HETE receptor antagonist targeting CYP4A11 (Novartis, 2727594)

Link: https://pubchem.ncbi.nlm.nih.gov/compound/2727594
Set type: drug perturbation
Association: gene-drug perturbation associations by differential expression of gene following drug perturbation
Measurement: gene expression by RNA-seq

Increased expression (1):
- RPLP2 (ribosomal protein lateral stalk subunit P2)

Decreased expression (1):
- TPM4 (tropomyosin 4)
